Organism: Homo sapiens
Source: Enrichr library LINCS L1000 Chem Pert
Set type: genes differentially expressed after treatment with a drug or compound
Resource: https://clue.io/

Up-regulated or higher (33):
- PHC1 (polyhomeotic homolog 1)
- ISL1 (ISL LIM homeobox 1)
- NPHS2 (NPHS2 stomatin family member, podocin)
- LMO4 (LIM domain only 4)
- ADARB1 (adenosine deaminase RNA specific B1)
- NPHS1 (NPHS1 adhesion molecule, nephrin)
- ASAP2 (ArfGAP with SH3 domain, ankyrin repeat and PH domain 2)
- ACOX1 (acyl-CoA oxidase 1)
- LHFPL6 (LHFPL tetraspan subfamily member 6)
- IGFBP1 (insulin like growth factor binding protein 1)
- ATP6V0C (ATPase H+ transporting V0 subunit c)
- ATP2A3 (ATPase sarcoplasmic/endoplasmic reticulum Ca2+ transporting 3)
- TCF12 (transcription factor 12)
- ACLY (ATP citrate lyase)
- XPNPEP1 (X-prolyl aminopeptidase 1)
- NCR3 (natural cytotoxicity triggering receptor 3)
- MT1G (metallothionein 1G)
- MAP2K2 (mitogen-activated protein kinase kinase 2)
- KCND3 (potassium voltage-gated channel subfamily D member 3)
- MTMR7 (myotubularin related protein 7)
- ATP6V0A2 (ATPase H+ transporting V0 subunit a2)
- ATF5 (activating transcription factor 5)
- NPM1 (nucleophosmin 1)
- PSORS1C2 (psoriasis susceptibility 1 candidate 2)
- APOOL (apolipoprotein O like)
- NPAS2 (neuronal PAS domain protein 2)
- COPS7B (COP9 signalosome subunit 7B)
- MEIS3P1 (Meis homeobox 3 pseudogene 1)
- NTRK2 (neurotrophic receptor tyrosine kinase 2)
- INPP5B (inositol polyphosphate-5-phosphatase B)
- NBR1 (NBR1 autophagy cargo receptor)
- CASP1 (caspase 1)
- CYCS (cytochrome c, somatic)

Down-regulated or lower (14):
ADCY2 ARHGAP22 ASGR2 CHD3 CLDN7 CLEC7A COL19A1 COL6A1 EXOC3 GNL3L MAP3K4 PAIP1 ST6GAL1 STK10

Set: CPC020 A549 6H-deprenalin-10.0
